Error-Free Error-Prone Passage Ips GSE134441 1
Homo sapiens, Enrichr library RNAseq Automatic GEO Signatures Human

Study: GSE134441
Set type: genes differentially expressed between conditions of a GEO RNA-seq study

Up-regulated or higher (250):
STRBP, ZFP42, MTF2, SYNE2, LRBA, SYT6, JAG1, PEG10, IGF2, SLC2A3, RAB15, IGF2BP1, LIMK2, APOE, NSUN5P1, IGFBP2, PRKX, FGD6, LIN28A, TICRR, MEX3A, TRIM71, BEND4, ARRB1, PLEKHG4B,
POU5F1, RAC3, CUX2, PKIB, ST6GAL1, OCLN, MSI2, PLSCR1, SEMA4D, DIPK1B, MAP3K1, DNMT3B, NUP205, SERPINB9, LSR, RP11-206L10.2, ACVR2B, CALB1, TPD52, IQGAP2, CHD7, NUP210, GRK3, ZNF589, DSG2,
POU2F1, TPTEP1, POLD1, INPP5F, PODXL2, PDPN, DCP2, ARHGEF26, ALPL, SLC16A1, ESRP1, TUBBP5, TERT, AARS2, KCNQ2, FOXI3, PTCD3, SACK1H, MUC4, GABRB3, DNMT3A, SMARCA4, ZSCAN10, GUCY1B2, ZNF253,
PAXBP1, AKAP1, PLAGL2, RNASEH1P1, COBL, RBPMS2, IFNLR1, ZNF714, KDM6A, ASTN2, HELLS, NOTCH1, ZNF431, RNF44, DBNDD1, FNBP1L, ZNF121, SLC35F2, PRXL2A, SFMBT2, CELSR2, LRRC8B, PCDHA10, KCNK5, IGF2BP3,
LOC102724560, ARID3B, ORC1, CYP2S1, SLC6A6, CADM1, LRP4, RCC2, DAPK1, KIF13B, TCOF1, PLCG1, EPB41L4A, FGFR3, ADGRL2, LPAR2, LIN28B, ABHD12B, PIF1, PPP2R3B, KIAA1671, SEMA6A, NEDD4L, SALL4, RAP1GAP2,
STK26, KDM2B, NGFR, AGRN, MCM3, PLEKHA8, TTF2, RP11-371A22.1, CA2, POLRMT, FKBP4, FAM169A, MUC3A, CRISPLD1, TSPAN18, MAP3K9, GJA1, SERINC5, FRAT2, WNK2, TNNT1, PELP1, WASH5P, PPAT, TTLL4,
PDE9A, KLRG2, FZD3, TMEM97, CHST6, HOOK1, MEST, PFAS, TNFRSF21, MLLT11, NEFH, FIGN, CELSR1, IGSF9B, GPR27, MSH2, ATXN3, SORT1, MTCO1P12, CYFIP2, TRAP1, PROSER1, KDM1A, FGD5, CLN8,
EDIL3, MYCN, COL9A3, C13orf42, CKB, VANGL2, LAPTM4B, LRRK1, SPINT2, CADM4, CCDC88C, RP4-669L17.8, L1TD1, SNX10, LRRC61, RAB3IP, HHLA1, LPCAT1, DDR1, PODXL, KLHL23, ZNF462, FMNL2, KRT8, ARHGEF16,
ACOT11, EZR, NLGN4X, CRMP1, BRWD3, ANK3, COL4A5, HCN4, SORL1, SINHCAF, RESF1, PPP1R3B, PARP1, CD24, TIAM1, TRIML2, RPS6KL1, HACD3, PLAAT3, MARCKSL1, LAMA5, MDN1, ZNF850, ZNF585A, PLCXD1,
RIMKLB, GABRP, KIF5C, RNASE1, DDX11, LRRN1, IGDCC3, PHF21B, GREB1, CGNL1, ZNF195, NASP, ELOVL6, ZMYND8, CDT1, B3GNT2, PASK, ITM2A, AFDN, TET1, MRS2, PLAAT5, PLEKHH1, BCL9, CXADR

Down-regulated or lower (250):
DCBLD1, UBL4B, PTGS1, TTC3, FKBP9, SPHKAP, KCNK2, LIPA, STARD13, LAMB2, PLIN3, FAM114A1, ATL1, SOCS5, COPZ2, CTSK, THBS1, RP9P, DRAM1, HSPB6, HOXA11, ZBTB47, EPS8, ASPH, PRRX1,
SLIT2, CALHM2, TEKT4P2, JUNB, PLEKHA2, SEC22B, CPED1, FIBIN, COX7A1, HGF, NBL1, COL6A2, IL13RA2, PTGFR, KANK2, BICC1, NFIX, PODN, RECK, NOTCH2NLA, MRC2, C6orf89, SPRYD3, FAP, YIPF5,
PLSCR4, NFIC, TIPARP, MFAP4, KRTAP1-5, PRAF2, HTRA1, JCHAIN, KIRREL3, CEMIP, NPR3, EVA1A, IGFBP4, LY96, GPX8, FOXF2, PLXNB3, ADAMTS2, CTSB, ABCC3, CKAP4, CYP4V2, LPAR1, LIN7A, PXK,
CTSA, ARID5B, AHRR, EHD2, COMT, TIMP2, KDELR2, TNS1, COL8A2, TMEM263, ARF4, EVI2A, MOK, BMPER, ALDH1L2, ALDH3B1, EFEMP2, RUNX3, GBP3, CHMP3, TMEM204, AK5, HOXA13, WFDC1, TCEAL1,
THBS2, CTHRC1, HFE, LAYN, MFSD1, CD151, PLPPR2, LPXN, KDELR3, TMEM59, GALNT5, MYO1D, ENG, CFH, DCN, NPAS2, GLT8D2, PRKD1, TNS2, EFEMP1, AHR, FAM180A, RCAN2, WASHC3, NAALADL2,
DKK1, MMP3, SLFN11, MMP2, ZHX3, RCN3, C1S, TMF1, TRHDE, TGFB1, DPYD, SAMD9L, GPNMB, CD302, CLEC2B, HSPB3, FRMD6, IL7R, ANKRD13A, TMX4, SIRPA, RPS6KA2, CRIP2, COL15A1, NIPAL2,
STAT1, TSPO, PRR16, B2M, SMTN, TCEAL3, COL1A2, NEK7, SELENOM, TBX18, PDGFRA, CYBRD1, CDK15, FOXF1, WNT5A, EVC, COL16A1, PEG3, SYNC, SLIT3, LOXL2, TNFSF4, SGCB, PARP3, APOL6,
ABI3BP, CPPED1, AGA, APPL2, ANPEP, PCDHGA12, NRP1, CNTN3, MDFIC, VEGFC, P4HA1, TWIST2, KITLG, MARVELD1, AOX1, TBX15, SMIM3, FKBP10, KCTD11, DSEL, SSC5D, CCDC9B, SNAI2, C1R, B3GNT9,
FGF7, ARNT2, CSPG4, DYRK3, MYLK, PLA2R1, SCARB2, HOMER3, CCDC80, RNH1, COL6A1, FKBP7, CSMD2, MKX, FMN2, FCRLA, RCN1P2, MAB21L1, ITGBL1, RFX8, HCG4P5, ISLR, SPHK1, DAZAP2, PPIC,
LHX9, RNASE4, CPXM2, FBLN5, STEAP1, CRYAB, PODNL1, VASN, LARP6, DPT, VDR, F2RL2, TIMP1, RGMB, ERMAP, MR1, TNFRSF11B, LMO7, RP11-159J3.1, OPTN, MBD2, CDKN2C, NRG1, FGF5, DIRAS1
